Isolated Fiber-Type Skeletal Muscle GSE130977 1
Homo sapiens, Enrichr library RNAseq Automatic GEO Signatures Human

Study: GSE130977
Set type: genes differentially expressed between conditions of a GEO RNA-seq study

Up-regulated or higher (250):
AC109486.1, ACADL, ACY1, ADPRHL1, ADSL, AGMAT, AHCYL1, AIMP2, AK1, AKAP19, ALDH1L1, ALDOA, ALDOAP1, ALDOAP2, AMHR2, ANKH, ANKRD37, APIP, AQP4, ARHGEF4, ARNT2, ARPC2, ATP2A1, ATP2B2, ATRNL1,
BIN1, BPGM, BTBD6, CA14, CACNB1, CACNG1, CALML6, CCDC107, CCDC160, CCDC192, CH17-5A7.1, CHAF1B, CHD2, CIMIP2B, CITED4, CLCN1, CLYBL, CMBL, CMSS1, COBL, COL28A1, COL4A3, COL4A4, CTSC, CTXN3,
CYFIP2, CYP27A1, DBNL, DENND2C, DEPTOR, DHPS, DHRS7C, DIAPH2, DMRT2, DNPH1, DOK5, DYRK1B, EFNA5, EGF, EIF4E2, ELMOD1, ENO3, EYA4, FAM184B, FAM193B, FAM89B, FARP1, FBP2, FLACC1, GADL1,
GAL3ST1, GANC, GAPDH, GAPDHP1, GAPDHP2, GAPDHP21, GAPDHP40, GAPDHP44, GAPDHP60, GAPDHP61, GAPDHP62, GAPDHP63, GAPDHP64, GAPDHP65, GAPDHP69, GAPDHP70, GAPDHP72, GAPDHP73, GGT7, GLRX, GMPR, GPD1, GPD2, GPI, GPR157,
GREM2, GRIK2, H2AZ1, HCN1, HECTD4, HERC2P3, HEXIM2, HOMER1, HRAS, HSD11B1L, IGFBP5, IL32, INO80C, ITIH4, JPH1, JPT1, JSRP1, KBTBD12, KCNJ12, KCNN3, KLHL23, LDHA, LDHAP3, LDHAP4, LDHAP7,
LIPT2, LMOD1, LRRC3B, LSMEM1, LYSMD2, MAF, MAP10, MBNL1, MED14, METTL21EP, MIOS, MLF1, MSRB3, MSS51, MSTN, MTDH, MTHFD2, MYBPC2, MYH2, MYH3, MYH4, MYL1, MYL11, MYO18B, MYOZ3,
NANOS1, NIBAN1, NKAIN1, NME9, NMRK2, NPHP1, NR4A1, NTPCR, NUSAP1, OIP5, OR7E47P, OSBP, OSBPL7, PARD6A, PCDH9, PDE4D, PDLIM7, PDPN, PFKFB1, PFKM, PGAM2, PGAP4, PGK1, PGM1, PGM2L1,
PGPEP1L, PHKA1, PHKG1, PHTF2, PKM, PLCD4, PLEKHB1, PLP2, PNISR, PNMT, PPP1R14C, PPP3CB, PRKAG3, PRRT4, PSTPIP2, PYGM, QDPR, RAD23A, RBFA, RDH5, RGS10, RHOBTB1, RIIAD1, RNF135, RNF150,
RNF157, RNPC3, RP11-345K20.2, RP11-583F2.1, SAMD8, SCN4A, SELENOW, SEMA4D, SH3RF2, SHISA2, SLC12A2, SLC16A5, SLC22A3, SLC37A4, SLC38A4, SLC41A3, SLC7A2, SLN, SMIM11, SOX6, SSH1, STBD1, SYTL3, TECR, TECRP1,
TESK2, TLCD3B, TLCD4, TLE1, TMED4, TMEM120B, TMEM52, TNNC2, TNNI2, TNNT3, TP53RK, TPD52, TPI1, TPM1, TSPAN3, TSPAN8, TSPYL2, UBE2E3, UBE2Q2, UBXN1, UCP3, UNC45B, WDR13, WNT4, YBX3

Down-regulated or lower (250):
ABCC12, ABHD6, ABLIM1, AC005795.1, AC006116.27, AC009133.22, ADAMTSL4, ADGRL4, ADORA1, ADORA2A, AHCYL2, AKIRIN2, AKR1B10, AKR1C1, AKR1C2, AKR1C3, ALDH7A1, ALPK2, APBB2, AQP7, ARHGAP24, ARHGAP25, ARL15, ARRDC3, ASS1,
ATP1B4, ATP2A2, AURKA, B4GALT5, BCAR3, BCAS1, BICC1, C12orf75, CA3, CASQ2, CCDC141, CD36, CD9, CDKN2B, CES2, CFLAR, CHRNA1, CHRNG, CKB, COL21A1, COLQ, CR1, CRB1, CTSV, CYB5R1,
CYP2J2, CYP39A1, CYTH1, DCLK3, DCLRE1A, DGAT2, DPYSL3, DYNAP, E2F3, EGLN1, EML2, ENPP5, EPB41L4B, ESM1, ESRRG, EXOSC7, EXTL1, FCMR, FGF11, FLRT2, FNBP1L, FOSB, FOXN3, GBP2, GCNT2,
GGH, GIMAP4, GK, GLDC, GORAB, GPAM, GPD1L, GPT2, GSDME, HADHB, HES6, HK2, HPN, HSPB7, IDI2, IFNAR2, IFT81, IL10RB, IL17D, INPP4B, IRX6, ISOC1, ITM2A, JAK2, KIAA1671,
KLF12, KLHDC8B, KREMEN1, LAD1, LARP6, LDAF1, LDHB, LGI1, LGR5, LIMS1, LIPE, LPL, LRP1B, LRRC25, LRRC7, LRRN1, LRRN2, MAGI1, MAOB, MCU, ME2, MPPED2, MTMR8, MYH6, MYH7,
MYH7B, MYL12A, MYL12AP1, MYL2, MYL3, MYL6B, MYLK3, MYOM3, MYOZ2, MYZAP, NNMT, NR0B2, NTF3, NUDT13, OR7E29P, OXCT1, P4HA1, PA2G4P3, PAM, PANK1, PAQR9, PCDH17, PCDHGB5, PDLIM1, PEF1,
PFKFB2, PFN2, PHLDA3, PLIN5, PLN, PLXNC1, PPP1R1C, PRKAG2, PRKG1, PROX1, PRRX1, PRSS42P, PVRIG, QPCT, RBL1, RFLNA, RGS3, RP11-134G8.2, RP11-210H10__A.1, RP11-290H9.2, RP11-297L17.6, RP11-451G4.2, RP11-574E24.3, RP11-574F21.3, RPS6KA5,
RPSAP44, RRAD, RSPO3, RSU1, RYR3, S100A8, SACK1B, SCGB1D2, SCHIP1, SCN2B, SDC4, SDCBP, SELENOS, SH3KBP1, SIGLEC17P, SIRT5, SLC14A1, SLC16A1, SLC16A7, SLC1A3, SLC20A2, SLC24A4, SLC25A34, SLC35F5, SLC41A1,
SLC45A3, SLC4A7, SLC6A6, SLC9A1, SNX20, SNX21, SPAG16, SRSF8, ST3GAL6, ST6GALNAC2, ST8SIA5, STMN1, TECRL, TES, TJP2, TMEM102, TMEM171, TMEM245, TMEM47, TMEM64, TNNC1, TNNI1, TNNI3, TNNT1, TPD52L1,
TPM3, TPM3P8, TPPP3, TRIM16, TRIP13, TRPV1, TSPAN6, TYRP1, UGGT1, USP13, USP54, VSX1, XPO4, YOD1, ZAP70, ZNF117, ZNF385B, ZNF43, ZNF541, ZNF555, ZNF610, ZNF763, ZNF781, ZNF839P1, ZSCAN31
